A549 VANDETANIB 1ΜM 24H
Homo sapiens, Enrichr library Sciplex Drug Perturbation Signatures 2025

Set type: genes differentially expressed after treatment with a drug or compound
Resource: https://jaspar.elixir.no/

Up-regulated or higher (499):
FDPS, RAP1A, PHC2, SCD, LITAF, EFTUD2, SPTLC2, ZBTB5, PHGDH, SLC41A2, ACSL3, THOC2, LTN1, ABHD17B, EEF1B2, AOPEP, EEA1, RIC1, ADAM10, HSP90AA1, COL5A2, AFTPH, ATP1B1, ITGB5, PEX13,
NQO1, CHD8, AKR1C1, PPP1R7, RPL13A, H3-3B, SETD5, NPRL3, BAZ2B, SKA2, CELF1, CTNNA1, ADPGK, PRRC2C, IGF2BP1, CDCA2, FADS2, MPG, NR6A1, KIAA0319L, SRPK2, MRPS35, TNS3, CMPK1, CBL,
ARHGAP22, ATXN7L1, HSPH1, CCDC6, CPSF1, PTMS, ASPH, RALGAPA2, NFE2L2, ZNFX1, NRIP1, HP1BP3, DNAJC22, USP53, COX15, EFNA5, CLSPN, MRC2, SRC, KPNB1, GART, ELF3, LRPPRC, RPL32, CDYL,
PDGFC, CHD1, NDFIP1, SPTBN1, DNM3, UBL4A, HSP90AB1, DDX3X, ZNF609, TNKS, ZBTB38, PRKCE, RPS27L, NOS1AP, ROBO1, MYADM, RTCB, ZC3H3, SLC7A5, RUVBL2, PHF14, ANXA2, TRAPPC12, FGD4, OSBPL10,
TIPARP, PCM1, RAB10, PACSIN2, TGIF1, IGSF1, UBA6, NOL10, AHNAK, TMPO, CD320, GAPDH, NGLY1, LPIN1, VCP, CACNA2D1, BORCS5, CYFIP1, YWHAB, FRS2, RPTOR, EHD2, BAZ1B, TPI1, CDC27,
RC3H1, HMGCS1, CCDC14, RPL27, ANXA4, NACC2, CLPTM1, BRIP1, CAPN2, COL4A5, WDR43, TUBD1, AKAP12, BID, MAPK1, PIAS1, GPAT3, CYP1B1, FBXW7, GINM1, RABL3, MYO1B, PMEPA1, ENAH, CYP24A1,
NSRP1, ENOSF1, SNX5, NRAS, CAPRIN1, KPNA6, IDH1, ABTB2, OPHN1, TMEM131, ZCCHC14, HS2ST1, CPLANE1, NHP2, GOLGA3, CHST11, PAXBP1, FAM222B, DNAJC27, MTA3, GYS1, UTRN, LDLR, AREG, IL6R,
RBM26, FOSB, CEP120, ANXA8L1, AGPS, ILF3, LPP, METAP2, MALT1, TPM2, TRIM66, ITFG2, YLPM1, VTA1, BRAF, MLLT3, CEP128, ARL4C, NOVA1, NRP1, BICRAL, MGST1, USP48, FAM135A, RUFY2,
TMTC2, PRDX5, DCTN4, IGF2R, DNAJC7, RBM47, RPL39, LIN9, CCND3, HECTD4, PAPOLA, FXYD5, ACYP2, DYNC2H1, DOP1B, MYO9A, SLC35H1, ALG8, S100A6, EP400, STAT3, ATP2B1, GNG12, CBR4, EPHX1,
SYT1, NMNAT1, RNF130, DEPDC1B, EIF5B, SNX24, YAF2, FBXL4, ZDHHC20, AKAP13, ANKRD30A, NLK, CPSF7, HLA-E, CAMK2D, CYBA, PLEC, CYB5B, PPP1R12A, ACOT9, AUP1, RCOR1, PTK2, MRPS23, DPEP2,
SIAH2, HECTD1, ZFAND3, WDR72, GCLM, LGR4, MUSK, NAA15, TSPAN15, COP1, ADAM9, EML6, TRIM44, ZZZ3, UBN1, BNIP3L, ADAM17, GOT2, POLH, TUBB, ENO1, ZNF367, UGDH, ASCC3, TPD52L1,
CAP1, SLTM, LOC112694756, MAML3, RPS11, SEMA3E, KIAA1671, SLC6A6, LRRFIP1, ACTG1, NOL11, FCHO2, MAVS, DSCAM, BDP1, AKR1B10, ATP2A2, PPP3CA, ZCCHC7, SMARCC1, CAPNS1, TK1, GTF3C4, ROCK2, UQCRC2,
TAF1D, NAMPT, PRTFDC1, PCDH9, SLC2A13, DIAPH2, NUP205, GALNT10, SLC2A1, PSMD11, ITCH, RAB3IP, SCAF8, TUFM, SIMC1, AP3M1, DSTN, TXNRD1, LRRC23, ARHGAP18, HPCAL1, CYTH3, INSR, NOTCH3, HIPK2,
USP9X, RPL19, QSER1, RGS17, IGF1R, DIAPH1, PFKP, PALS2, RYBP, TOMM20, PDCD5, C1QBP, P4HA1, KAT6A, NRG4, GLG1, GINS1, ACTR2, EIF4G2, BPTF, KRT18, DYRK1A, RPL31, ASAP1, FBXO11,
PDE4B, PSME4, CNOT10, ALDH3B1, ATG10, EXT1, NRCAM, UBE4B, NOP53, SPIRE1, TANC1, MYOF, CHD3, CPNE8, SLC30A9, RAD51B, PDXK, RSF1, TUBB4B, VDAC2, EMC4, MYO6, GFPT1, PTGES3, GPATCH2L,
TRAM1, PA2G4, SENP6, CCNI, RTN4, EEF2K, CLIC1, SPNS1, TRERF1, SLC7A11, ABCC1, KRT8, FHIP2A, CEBPZ, PCDHB16, HECW1, MAP1B, CRY1, ANXA1, NUSAP1, ARHGAP11B, ARHGAP35, PAICS, ELOF1, SYNRG,
TUBA1B, ALDH3A1, PAFAH1B3, SHISA5, IP6K1, NACA, WIPF2, RNFT2, ATXN10, TBK1, SPATS2L, BBIP1, AFF1, FTH1, USP7, NKAIN3, ABTB3, ARHGAP21, TRIM25, XPR1, FMR1, GNB1, POTEF, CNOT4, G3BP1,
SNRPB, RPS17, SIPA1L3, STK38, AKR1C3, ARID1A, PKM, KIF20B, LRBA, WNK1, SNRNP200, MIER1, MDM2, FBL, SOS2, GEMIN5, KCTD1, PTDSS1, UTP20, SF3B3, CENPE, LMCD1, CMTM8, CMIP, ACACA,
RPLP2, EPB41L1, LARP4B, VEZT, NUP153, TSKU, TM7SF3, CLASP1, PRAG1, HMGB1, ACLY, RNF213, MARCHF5, ROCK1, CEP170, KMT2D, APRT, MRPL18, TRIP11, PUM3, DDX17, UBE2G1, SMAD3, ALDH3A2, ATP5MK,
RERE, ASXL2, HELLS, ALDH1A1, MACROH2A1, TMSB10, S100A10, LRP6, KHSRP, FLII, RBM28, WWTR1, LMNB2, USP6NL, VPS72, NCAPD2, FLNB, PTPRA, NBAS, EPB41, DGKH, IST1, SERPINE1, BRI3BP

Down-regulated or lower (500):
PYGL, CSGALNACT1, WDFY3, PTP4A2, STX3, CLASP2, FAM20B, CPSF6, WDR44, CNST, TRIM27, ST6GAL2, PTPRK, SLC35G2, NFAT5, PAWR, IREB2, ETF1, PTCD3, ACTN4, NRF1, SLMAP, CACNG8, GPX2, FAF1,
TNFSF15, LDHB, KIAA1549, LARGE1, STRN3, PTPN4, FRMD3, FGA, ATXN3, RLF, NDUFAF2, FDFT1, CDK5RAP1, RAB21, TPM4, RAP1B, CST1, KYNU, USPL1, SVEP1, GPAA1, TRPC4AP, AHI1, TOPBP1, IQGAP1,
GSPT1, BRWD3, GOLM1, NUCKS1, PPP1R9A, CRIM1, KHDRBS1, HNRNPF, PIR, SLC39A10, WWC1, GLYR1, SLC39A11, APBB2, PTPRS, RPAP2, BTAF1, ABCC3, UBE2E1, N4BP2L2, MLPH, CSNK1A1, AMFR, PKP4, AGR2,
CHLSN, MISP, DNAJC1, GSK3B, ARID2, ZMYND11, UVRAG, POGZ, RIN2, CDK6, PIP5K1A, BAIAP2L1, TRAPPC9, CRTC3, PDIA3, ITGA3, EDF1, JAK1, RIOK3, LUC7L, NCOR1, RAB5A, VMP1, ATP1B3, FTL,
TMPRSS4, LIMD1, EVA1C, SEMA3C, AVPI1, PSD3, HELZ, VPS13C, PDLIM5, BRCA1, RPS5, TRIO, CNKSR3, RPS9, DIAPH3, LIMCH1, NOP58, PUM1, MTRFR, SPRED2, GARNL3, ZFHX3, APLP2, PM20D1, SNX6,
HIBADH, SH3D19, LRCH1, PTPN12, ARHGAP26, DPY19L1, FBXL20, PRKAA1, ECI1, KANTR, VPS54, DHX9, OSBPL3, EHBP1, GAREM1, TMOD3, TRAPPC8, PCNX1, PSMC5, MIB1, SRBD1, RHOBTB3, GFM1, TJP1, ABR,
KRT81, FGF13, NBEAL1, SLC20A2, PTGR1, SKIL, IER2, ZNF638, FHIT, PPP6R3, GPHN, PCED1B, SRFBP1, CTTN, FAF2, XIAP, MPHOSPH10, ZMYND8, DCAKD, NOP56, RPL29, SEC24D, PSMD2, SHLD2, DIS3L2,
GRN, SRSF11, PPIB, YWHAE, EIF2S2, KCNT2, SRGAP1, CARMIL1, ZBTB4, EXOC6, TRIM37, PHLPP1, CLIP2, SETBP1, GPC6, CDK7, RPS6KB1, INTS2, THSD4, LLGL2, ZBTB20, DNM1, PTPRJ, CLYBL, POC1B,
NIPSNAP2, ST13, AP2B1, DCTN1, MUC5B, XRN2, RAPH1, ZNHIT6, AFAP1, ANKRD27, METTL16, PCSK5, PLS1, TMEM165, EPS8, POFUT4, JMJD1C, LINGO2, TMBIM6, YWHAG, NCOA2, TAX1BP1, TENT2, CP, CTSD,
SLC25A43, PROC, IRS2, LMBR1, SERPINA2, WDR70, AGAP1, TM4SF20, CABIN1, EGFR, KLHL23, RPN1, MYO1E, CREM, NUFIP2, ERC2, UBAP1, CDC25C, NCEH1, G3BP2, DSCAML1, DSG2, ILRUN, CBX5, GRAMD1B,
ZFAND6, EML2, PDXDC1, MSH2, FGB, ZCRB1, DCBLD2, PRPF40A, SSH2, TTC7A, OPA3, DMWD, PHKA2, RALA, LARP1B, MYH9, MEGF9, SHTN1, FOXP1, FN1, PLEKHH2, RBM10, LRMDA, UBXN2A, AKAP9,
APPBP2, SCAMP1, PRKCA, TLK1, MAP3K1, ICE2, PARD3B, RNF43, ACBD3, GCC2, AK8, TBL1X, DOCK5, SNAP25, TOP2A, CYSTM1, NECTIN2, SMAD2, PPARG, NR4A2, HACD3, SMYD4, GPCPD1, ASAH1, FGL1,
ADGRE5, GOLGB1, SNX14, PPP6R2, MAPKBP1, PDE3A, GANAB, MLXIP, RRAS2, NIBAN2, RND1, ZNF644, FILIP1, UGGT1, PAPPA, IGFBP3, ARHGEF3, EML4, CUX1, TFG, VDAC1, MACROD2, COQ8B, LRP10, ZBTB7A,
RALY, NUP160, SLC25A2, GPRC5A, ELF2, DYM, ETHE1, ZNF148, RAB3GAP2, SUCLG2, GRAMD1A, ZC3H18, PRKCSH, SNRPD3, HUWE1, IBTK, FAM107B, MKLN1, CACNA1D, SLC38A1, CA12, MED13L, KLF13, CRK, AP2S1,
ATOSA, UBE2B, PTGES2, TUBGCP5, PLCB1, FBXL2, ELMO1, DST, KIAA1958, SPPL2A, NUCB1, IL6ST, DENND5A, CEACAM6, UBTF, MTUS1, COG5, SETX, CHGB, PHKA1, SLC12A2, YME1L1, ANKRD44, RBFOX3, SGMS1,
DENND1A, B4GALT1, NSD2, CSNK2A2, NOSTRIN, MARCHF6, CUL3, BRD4, DDX5, RNF19A, PDE4D, MYDGF, RNF216, PTPRM, RRBP1, TRPC1, SMYD3, MTDH, RPLP0, PDE10A, PACS1, BIRC6, STK24, TMEM41B, ZNF592,
KRIT1, DIP2B, CDC42SE2, PRKCI, HDLBP, BMP6, CANX, PDE7B, TICRR, PNISR, ASH1L, TP63, RAB1A, GON4L, DCAF7, DIP2C, TM4SF1, MUC5AC, MFF, NRG1, CERS6, GBE1, WWOX, BCL2L1, MAP4K5,
TACC2, TGFBR2, PDGFD, DAPK1, RPL37A, HSPA5, SHANK2, RNF115, YWHAQ, MICAL2, EGLN1, ITGB1, TM4SF4, SUPT5H, SPECC1, PABPC1, GOLGA4, IGFBP4, GNPDA1, ZNF518A, TRAM2, C5, ABHD2, CTBP2, AUTS2,
SIPA1L1, SMOC1, CNTN1, KLF3, MAP3K9, IGF2BP3, LPGAT1, RBM33, RARB, PHF21A, PARD3, SEPTIN6, MAP4K3, P3H4, POF1B, SLC22A23, EZR, PDE1C, RHPN2, CKAP5, CNTNAP3B, NR1D2, ELP4, ERGIC3, SND1,
RPS16, OGA, FOXK1, MIA2, ABCC4, ANKAR, LSM14A, FAM13A, KANK1, AVL9, MICU1, IMMP2L, PTPRF, CREBBP, SMOX, VAPA, GRK5, ZSWIM6, CD44, CADPS2, TMEM245, ANAPC16, MACO1, TMEM39A, LMAN2L
